Organism: Homo sapiens
Source: Enrichr library LINCS L1000 Chem Pert Consensus Sigs
Set type: genes differentially expressed after treatment with a drug or compound
Resource: https://maayanlab.cloud/sigcom-lincs/#/Download

Up-regulated or higher (239):
ABCA1, ABCG2, ACBD3, AEBP1, AGR2, AK1, AKR7A2, ALDH1A2, ALDH2, ANGPT1, ANKRD46, ARHGAP32, ARHGEF18, ARL4C, ATP8B4, BAD, BANF1, BBOX1, BEX3, BID, BOP1, BPHL, BSCL2, BTG1, C1QA,
C1QB, CA12, CADM1, CASD1, CAV2, CBX1, CD14, CD1E, CD59, CDA, CDC25B, CDK5R1, CEMIP2, CFD, CHMP2A, CHPT1, CKB, CLIC3, CLK4, CNOT4, COCH, COG5, COL11A1, COL4A6, CRCT1,
CREB3L2, CRK, CRLF3, CRNN, CRYAB, CXCL5, CYB561, CYC1, DDX39A, DDX3Y, DDX41, DGAT1, DIXDC1, DLD, DSC2, DSE, DSP, EED, EIF1AY, EML3, EPHX2, EXOSC4, EXPH5, FABP7, FADD,
FAM216A, FBXL5, FEN1, FGFBP1, FOXF1, FOXF2, FXYD2, GABRE, GANAB, GATA6, GATC, GBP1, GBP2, GDPD3, GGA2, GLUL, GPR88, GUK1, HDDC2, HILPDA, HLA-DQA1, HMGB1, HNRNPH3, HOXA10, HPCAL1,
HPGD, HS2ST1, HSD17B6, HSPB8, ID3, IFNAR1, IFRD2, IL18, IL32, IMPA2, INAVA, INTS8, ISOC1, IVNS1ABP, JPT1, KDM5D, KLK13, KNOP1, KRT13, KYNU, LBP, LGR4, LMO4, LRRC37A3, LUC7L3,
MAP7, MARCKS, MDFIC, MET, MPHOSPH8, MRPL17, MRPS28, MSANTD2, MSRB2, NAB1, NAGK, NCK1, NDUFAF1, NDUFB7, NFKB2, NOTCH2NLA, NPIPB3, NPRL2, NR1H2, NRCAM, NRP1, NUAK1, NUP205, NUSAP1, OLFML2A,
PALLD, PGAM1, PI3, PIAS1, PITX1, PLAC8, PLBD1, PLK1, POLA2, POLG2, POLR2I, POP5, PPP1CC, PPP1R3C, PRDX2, PRKD3, PSMD11, PURA, RAB27A, RAD51C, RAD54B, RAPGEF2, RARRES1, RCBTB2, RDX,
RHCG, RHOBTB3, RNPS1, RPP14, RPS6KA3, RRP8, RTL8C, S100A10, S100A11, SC5D, SCRN1, SERPINB2, SERPINB3, SERPINB4, SKAP2, SLC35F2, SLC46A3, SLC4A4, SLC6A15, SLITRK5, SMAD1, SMPDL3A, SOD2, SPARCL1, SRSF1,
SSBP1, STAT5B, STUB1, SUCLG1, SYNRG, TACC1, TAF5, TARP, TCFL5, TEFM, TENM3, THSD7A, TMEM106C, TMPRSS11E, TNFAIP2, TNFRSF21, TNIP1, TNNC1, TP53, TPCN1, TPD52, TRAF5, TRAPPC3, TSC2, TSPAN12,
TUBD1, TUBGCP3, U2AF1, UCHL3, VAMP8, VPS28, XPO7, ZBED2, ZBED5, ZNF264, ZNF426, ZNF44, ZNF665, ZNF91

Down-regulated or lower (242):
A2M, ACSL4, ADH1B, AFP, AGT, AGTR1, AHCY, AHSG, AKR1C1, AKR1C2, AKR1C3, ALB, ALCAM, APOC2, APOD, APPBP2, AREG, ARFGAP3, ARHGAP29, ARHGDIB, ARMCX6, ASPN, ATP1A1, ATP6V1G1, BCAT1,
BEX1, BHLHE41, C7, CAMK2N1, CASK, CBLB, CCN2, CCNG1, CD58, CD9, CDKN1A, CEMIP, CFB, CHI3L1, CLEC11A, CLGN, CNIH1, COL1A1, COL1A2, COL6A3, CPA3, CPB1, CRELD2, CRIP1, CTSG,
CXCL14, CYFIP2, CYP4B1, DACH1, DDB2, DDIT3, DDIT4, DEFA4, DKK1, DLK1, DNAJC12, EAF2, ELOVL5, ENOPH1, ENPP4, EPB41L2, EPCAM, EPS8, ESR1, ETNK1, FAM171A1, FASN, FASTKD5, FBP1, FGFR1,
FGFR2, FILIP1L, FLT3, FN1, FXYD3, G3BP2, GAD1, GAS1, GBE1, GCLM, GDF15, GJB1, GNAS, GOLT1B, GPC3, GPC4, GRB7, GREM1, GULP1, HMGA1, ICAM2, IFI27, IL6ST, IPO13, ISG20,
ITGAE, ITGB3, ITIH5, JUND, KAT6B, KIF5C, KRT23, LAMA2, LAMC2, LAMP2, LAMP5, LAPTM5, LGALS1, LGR5, LIMS1, LMO2, LPAR1, LRIG1, LRP4, LY75, LYPD1, MAGED1, MALT1, MANSC1, MAOB,
MDK, MKNK2, MLF1, MMP7, MOXD1, MT1E, MT1F, MT1G, MT1H, MT1X, MTHFD2, MUC16, MYH10, NEDD9, NEFH, NELL2, NFIB, NOS3, NPTX2, NPY1R, NT5E, NTRK2, NTS, NXT2, OAT,
OXTR, P4HA1, PCK2, PDCD10, PDGFRA, PDGFRL, PDIA6, PEG10, PEG3, PIGT, PIR, PLAT, PLCB1, PLEKHB1, PLIN2, PLP2, PNMA2, PRAME, PRKAR2B, PROM1, PRSS8, PSAT1, PTX3, RAC2, RAI2,
RASA1, RBP1, RCBTB1, RELN, RGS4, RIMS2, RNASE1, RNF43, RPS27L, RPS6KA2, RTN1, SCG2, SCGB1D2, SCGB2A1, SCGB2A2, SEMA5A, SERPINA1, SERPINA3, SERPINA5, SERPINE2, SERPINF1, SERPINI1, SFTPC, SGCB, SGCE,
SHB, SLC30A1, SLC5A6, SLC7A11, SMARCA2, SMC1A, SNAP25, SORBS2, SPARC, SPOCK1, SPRY2, SRPX, STC2, STEAP1, SYBU, SYT1, TAC1, TACSTD2, TBPL1, TFB2M, TFPI2, TGFBI, THBS1, THBS2, THBS4,
TIMM9, TLR4, TOB1, TPBG, TSC22D3, TSPAN7, TWIST1, TXNDC9, UCHL1, UQCRH, VSNL1, WDTC1, WFDC2, WIF1, XBP1, ZMYND8, ZNF423

Set: Phenindione
